Organism: Homo sapiens
Source: Harmonizome dataset Tahoe Therapeutics Tahoe 100M Perturbation Atlas
Set type: drug perturbation
Association: gene-drug perturbation associations by differential expression of gene following drug perturbation
Measurement: gene expression by RNA-seq

Increased expression (100):
DCBLD2, FN1, HIF1A, BICC1, PHLDB2, STAT1, NAMPT, TENT5A, EXT1, MKI67, KYNU, OGA, VCL, GBE1, ATXN1, PARP14, NCOA7, ANLN, SMAD3, RIGI, FNDC3B, ELL2, SMYD3, AP3B1, METTL15,
TXNRD1, MBD5, XRN1, SBF2, DDX60L, BPTF, OSMR, ANKS1B, ACSL4, CENPF, PARP4, PALLD, TRIO, FRMD5, RNF213, SDC4, HDAC8, SLF2, BDP1, GALNT2, TNRC6B, KIF4A, ATG10, CDCP1, EHBP1,
BRWD3, THBS2, PRELID2, NRIP1, PLOD2, ARID5B, ZBTB20, THOC2, DHRS3, USP9X, SEC22B, KIF18A, MTAP, FNIP1, TRPC4AP, SPIDR, CEP95, JAK2, SCLT1, FAM20C, NFE2L2, ATM, SMC4, PRR11, CLTC,
THBS1, PRKCSH, DIAPH3, PLSCR1, PHF20, NHS, MON2, AHNAK, PTK2, XAF1, ASPM, TPX2, ANKIB1, ITGA2, RASA2, IFIH1, TFPI, LAMP2, CALM2, BABAM2, FAM3C, TRIM38, ZFC3H1, KIF11, KLF6

Decreased expression (100):
VIM AKAP12 IGFBP3 FTL FTH1 LDHA GAPDH ADM HSP90AB1 SPARC VEGFA HSP90B1 RPS6 HLA-A EEF2 MYH9 TMSB10 PLIN2 APLP2 AGAP1 CDH13 NDRG1 CANX ERO1A RBPJ
IER3 PABPC1 HLA-E P4HB PDIA3 COL6A3 TPT1 ENO1 RAB7A BNIP3 BTG1 HILPDA UGCG GRIN2A TANC2 ZFP36L1 SFRP1 LOC112694756 MMP12 MACF1 EGR1 KCNMA1 SEPTIN9 CADM1 FRMD4A
LRRFIP1 HMGA1 PCBP2 RPL11 CTSB EGFR RND3 EIF1 MSN SFTPA2 AFF3 NAP1L1 ARL4C FLNA MARCKS PHLDA1 FMNL2 ENO2 CALR RPL3 OSBPL8 PPP1R15A BRD2 LOX YBX1
C3 POTEF ERBIN CD44 HSPA9 SQSTM1 MORF4L2 PGK1 RPS23 DDIT4 RPS4X TIMP2 COL6A1 IGFN1 RBCK1 EFNA5 WDFY1 JUN CXCL8 TCEAL9 TPM4 ABCA1 SLC2A1 RAI14 PSMA7

Set: Ribociclib_SNU-423
Ribociclib perturbation in SNU-423 cell line (Tahoe Therapeutics)
